Organism: Homo sapiens
Source: Harmonizome dataset CM4AI KOLF21J CRISPRi Gene Perturbation Atlas
Set type: gene perturbation
Association: gene-gene perturbation associations by differential expression of gene A following perturbation of gene B
Measurement: gene expression by RNA-seq

Increased expression (204):
PCDHB10, CFHR3, DNAJC5G, CARD16, SLC5A2, PROKR1, GPR162, SLC26A1, DUXA, IZUMO3, CFHR5, SRL, SLC35D3, CAPN11, ACOT1, IZUMO1, ZNF597, FAM3D, ARHGDIB, NRN1, SLCO1B3, SPAM1, CD1C, TXNDC8, CA7,
GUCY2F, TDRD6, LCN12, KCNE4, KCNE2, SYCE3, MUC22, ATOH7, MFAP5, GABRA4, NXPH4, PGAM4, DNASE1L2, ZNF662, ZNF467, SLC25A45, AADACL2, PAX9, OLIG1, TSHZ1, TMEM276-ZFTRAF1, SPIC, PLN, FRG2C, TAF9B,
RSPH4A, TMPRSS4, PAPOLB, MYL10, OR52E6, AVPR1B, HAO2, CATSPERH, SCPPPQ1, SPMIP11, CIMIP2A, TEX53, EXOC1L, NFILZ, DEFB131B, BEX3, HTR3C, SLC22A8, MLANA, OVOL3, IL5, ZIC4, TMCO2, OR2AT4, CLIP4,
CCR6, TNFRSF18, CLDN9, TLR8, SLAMF1, LGSN, IL1R1, BLNK, PGA5, GTSF1, OBP2A, GJD2, C6orf118, C1QL2, CCDC13, VCX, KMO, POF1B, CYP2C18, PKHD1L1, PCP2, SLC32A1, HOXD1, F2RL2, SLC6A13,
CERS3, DYDC1, OR56A4, OR13A1, AGR2, OR1B1, SETMAR, GP1BB, ZNF366, CH25H, BRDT, TRIM55, C8orf89, TEX11, SLC38A3, QRFP, ORM2, KRTAP10-3, MEPE, CXorf58, FCER1G, GOLGA8H, SLC38A8, ERH, CA5A,
MUC7, VSTM1, OCM, SLC4A1, TF, NT5DC4, VAV1, PRSS33, GOLGA8R, NMUR1, IFNK, KIF15, DCST1, SOST, WNK4, SACK1A, CD3E, OR5A1, EFCC1, SCIN, PRSS22, BTBD19, CCDC87, OR6J1, CD8B,
IL18R1, HES2, CLCNKB, TRPM8, ROM1, ANKRD37, SLC7A4, ANKRD33, TMEM86A, FGF16, LRRC74B, DNAH14, RACK1, NT5C, IFRD2, ITPRID2, RAI1, CDC42EP5, PLP2, PCBD2, C9orf78, MYORG, DGCR2, HIVEP1, UBE2K,
FOXD3, MAP3K12, ERG, PGLS, CCDC61, DUSP12, NHLRC4, COQ7, RBBP4, SGF29, ILDR2, TSHZ2, ADGRL1, PRNP, UQCR10, CFAP58, BCAN, PRPF39, UCHL1, MSTO1, RPS6KC1, LAMC2, MERTK, PHF2, PSMB6,
GNPTAB, MTX2, COPS5, DPY30

Decreased expression (107):
FCGBP, ZNF804B, RAMP3, RAMP1, DDX53, ST8SIA4, NABP1, AIFM3, ACAD8, DCST2, CIMAP2, SULT1C2, GOLGA6L4, FSTL3, VLDLR, MAP1LC3C, IL15RA, SCNN1G, SFXN3, FUCA1, C11orf87, ZRSR2, BAAT, DRP2, RGPD1,
DPF3, LGR5, LBHD1, HBZ, IL2RB, FITM2, ICE2, POLR3D, DEUP1, DECR1, C2CD4D, KLK6, CDCA8, LINC02798, ITGA10, NPIPA6, SIGLEC15, NR5A1, GPR149, DRC10, UPK1A, SLC7A14, UPK2, DCAF12L1, LRRC32,
ZFP2, TUBA4B, LEKR1, ZNF703, KCNS1, CCDC74B, CD70, FIGN, PALM2AKAP2, ANKRD45, FOXI3, G0S2, CNR1, EXOC3L2, ZFYVE19, LEMD3, ZNF483, GRID1, GARIN2, NUDT9, BTBD9, TRIAP1, KBTBD6, CDC42SE1, KCNQ5,
TSC22D1, MITF, SCN11A, HINFP, HSPB8, CNTN3, UTP6, JSRP1, RSPO2, WFIKKN1, DHTKD1, LEAP2, EDNRB, PROSER1, CLIP1, MED20, THEMIS2, FBXL3, MAPRE3, KLHL29, NRXN3, MRAP, UNC79, ZNF540, UQCC1,
GTSE1, TMEM115, LACTB2, JADE1, GNG11, HLA-DOA, ASXL3

Gene list: KLK7
kallikrein-related peptidase 7. This gene encodes a member of the kallikrein subfamily of serine proteases. These enzymes have diverse physiological functions and many kallikrein genes are biomarkers for cancer. The encoded protein has chymotrypsin-like activity and plays a role in the proteolysis of intercellular cohesive structures that precedes desquamation, the shedding of the outermost layer of the epidermis. The encoded protein may play a role in cancer invasion and metastasis, and increased expression of this gene is associated with unfavorable prognosis and progression of several types of cancer. Polymorphisms in this gene may play a role in the development of atopic dermatitis. Alternatively spliced transcript variants encoding multiple isoforms have been observed for this gene, which is one of fifteen kallikrein subfamily members located in a gene cluster on chromosome 19. [provided by RefSeq, May 2011] (NCBI Entrez Gene Database, 5650)
